# CPC006 AGS 6H-cyt997-1.0

Organism: Homo sapiens
Source: Enrichr library LINCS L1000 Chem Pert
Set type: genes differentially expressed after treatment with a drug or compound
Resource: https://clue.io/

Up-regulated or higher (88):
TBXA2R, CACNG4, CAPN6, APMAP, TMEM230, CYLD, CCDC6, EZH1, CENPS, BEX4, RENBP, ICA1, AQP1, BICD2, CASP1, CCR9, HLTF, CCDC33, REEP5, ATP2C1, HEY1, STUM, BICC1, ITGB3BP, HLA-DRA,
C1QA, ADAP1, COL1A1, SPDL1, IGFBP3, JPT2, GYPA, DNAJC6, ATXN2L, HTR5A, CACNG5, VAV3, CTBS, HCG4, BTK, APBB1, AFF1, CLN8, FAM182B, AGK, SPAG7, COPZ2, ATP5F1D, PPARG, ADAM11,
AP1M2, CUL9, CCL19, ADAR, BHLHE40, NPY, SQOR, CDC14A, ARRB2, AMACR, EAF2, CHRNA9, CXCR4, AK2, CETN1, ADGRE5, ATF4, SPATA6, ANGPTL2, CA14, CD55, EPS8L1, ENPP1, C1QB, ATP11B,
CNOT6, CREB3L1, PTGDR, EPB41L2, ACTL7B, CCDC25, HLF, GOLGA1, CDC14B, ATG9A, RNH1, ACOT9, NRDE2

Down-regulated or lower (63):
- ACSL5 (acyl-CoA synthetase long chain family member 5)
- AGER (advanced glycosylation end-product specific receptor)
- ALPG (alkaline phosphatase, germ cell)
- ANXA2P3 (annexin A2 pseudogene 3)
- ATP2B2 (ATPase plasma membrane Ca2+ transporting 2)
- CACYBP (calcyclin binding protein)
- CD44 (CD44 molecule (IN blood group))
- CD63 (CD63 molecule)
- CIAO3 (cytosolic iron-sulfur assembly component 3)
- CLTB (clathrin light chain B)
- DEFB1 (defensin beta 1)
- DLK2 (delta like non-canonical Notch ligand 2)
- DTNA (dystrobrevin alpha)
- ECPAS (Ecm29 proteasome adaptor and scaffold)
- EYA2 (EYA transcriptional coactivator and phosphatase 2)
- HAVCR1 (hepatitis A virus cellular receptor 1)
- HDAC6 (histone deacetylase 6)
- IMPG1 (interphotoreceptor matrix proteoglycan 1)
- INVS (inversin)
- KAZN (kazrin, periplakin interacting protein)
- KCNQ1 (potassium voltage-gated channel subfamily Q member 1)
- KDSR (3-ketodihydrosphingosine reductase)
- KIAA0319L (KIAA0319 like)
- LCN2 (lipocalin 2)
- LPGAT1 (lysophosphatidylglycerol acyltransferase 1)
- NCK2 (NCK adaptor protein 2)
- NPM3 (nucleophosmin/nucleoplasmin 3)
- NQO2 (N-ribosyldihydronicotinamide:quinone dehydrogenase 2)
- NRG1 (neuregulin 1)
- ODR4 (odr-4 GPCR localization factor homolog)
- OXCT1 (3-oxoacid CoA-transferase 1)
- PLP1 (proteolipid protein 1)
- PLSCR2 (phospholipid scramblase 2)
- PLXDC1 (plexin domain containing 1)
- PLXNA1 (plexin A1)
- PODXL (podocalyxin like)
- POLR1HASP (POLR1H antisense, pseudogene)
- POLR3F (RNA polymerase III subunit F)
- PPWD1 (peptidylprolyl isomerase domain and WD repeat containing 1)
- PSORS1C2 (psoriasis susceptibility 1 candidate 2)
- RAB11FIP2 (RAB11 family interacting protein 2)
- RFPL2 (ret finger protein like 2)
- RFX1 (regulatory factor X1)
- RNF34 (ring finger protein 34)
- RPL18 (ribosomal protein L18)
- RPL39L (ribosomal protein L39 like)
- SIKE1 (suppressor of IKBKE 1)
- SLC22A1 (solute carrier family 22 member 1)
- SLC29A1 (solute carrier family 29 member 1 (Augustine blood group))
- SLC30A10 (solute carrier family 30 member 10)
- SLC3A2 (solute carrier family 3 member 2)
- SNAPC3 (small nuclear RNA activating complex polypeptide 3)
- SPINK2 (serine peptidase inhibitor Kazal type 2)
- SQLE (squalene epoxidase)
- SRC (SRC proto-oncogene, non-receptor tyrosine kinase)
- SRGN (serglycin)
- SSTR3 (somatostatin receptor 3)
- WWOX (WW domain containing oxidoreductase)
- ZNF821 (zinc finger protein 821)
- ZNF839 (zinc finger protein 839)
- ZNF862 (zinc finger protein 862)
- ZP2 (zona pellucida glycoprotein 2)
- ZPBP (zona pellucida binding protein)
